Organism: Homo sapiens
Source: Harmonizome dataset Carcinogenome Chemical Perturbation Carcinogenicity Signatures
Set type: small molecule perturbation
Association: gene-small molecule perturbation associations by differential expression of gene following small molecule perturbation
Measurement: gene expression by L1000 assay

Increased expression (11):
ITFG1, ST3GAL5, E2F2, CXCR4, ACAA1, GFOD1, EVL, CDKN1B, DHRS2, OLFML2B, CGRRF1

Decreased expression (8):
SLC7A5, ITGAE, BID, PIK3C2B, ARID4B, P2RX5, CANT1, NGRN

Gene set: CRCGN016_MCF10A.WT.HP_24H:H06
p-nitroaniline 11.16 um perturbation at 24 h in MCF10A.WT.HP (Carcinogenome)
